Gene list: CPC006 PC3 24H-BRD-K73261812-10.0
Species: Homo sapiens
Database: Enrichr library LINCS L1000 Chem Pert
Set type: genes differentially expressed after treatment with a drug or compound
Resource: https://clue.io/

Up-regulated or higher (150):
AAMDC, ABR, ACAP1, ACSF2, ACTG1, ADAM10, ADAM11, ADAM28, ADCY2, ADCYAP1, ADH5, AKAP13, ALDH3A2, ALG12, ANP32A, AP2S1, AP3S2, APMAP, APOE, ARID5A, ASAP1, ASRGL1, ATP1A1, ATXN10, B3GALT4,
BIRC3, C11ORF48, C11orf71, C2CD5, C5, CABP5, CACNA1D, CACNA2D2, CASP6, CAV2, CBLL1, CCL18, CCL25, CCR9, CD40, CDC14B, CDH3, CDHR1, CENPI, CEP76, CFH, CNTN1, COL1A2, COL8A2, COX16,
CPA4, CPD, CRCP, CRLF2, CROCC, CRTC1, CRTC3, CRY2, CRYGB, CTRB2, CYP2J2, CYP2W1, CYP51A1, DAPK1, DBH, DCAF10, DCAF11, DMWD, DNAH9, DNAJB4, DNM1L, DNMT3L, DRD2, DTWD1, DYNC2LI1,
DYNLT1, EHD1, ELAVL1, EMC7, EMX1, ENPP1, ENTREP3, EPOR, ERG, ERLIN1, FAM149B1, FBXO9, FNDC3A, FOXC2, FOXRED2, FSCN1, GBA3, GDI2, GPNMB, GRID2, GRIK1, GRM5, GTSE1, HACL2, HHLA1,
HLA-DRA, HMGA2, HSD17B11, JPT2, JUN, KIF15, KIF2C, MAIP1, MCM3, MNAT1, MPIG6B, NABP1, NOP14-AS1, NOSIP, NPAS2, NRIP3, NUBP2, OR2B2, PACSIN3, PAX4, PAX8, PHKB, PLCE1, POLE2, POU5F1P4,
PPP1CC, PPP3CB, PRKAG2, PSPH, PYGL, RASGRP2, RBM15B, RFC5, RRP8, SGF29, SKP1, SNCA, STXBP2, TBC1D1, THAP11, TMEM230, TMEM97, TRIM13, UBE2C, UBQLN2, UNC93B1, URI1, VWA7, ZWILCH, ZWINT

Down-regulated or lower (144):
ZNF91, CADM4, HROB, CHRNA3, NR0B1, CIC, DAG1, CCL8, FUBP1, CLEC5A, ARHGAP28, DECR2, DAXX, CR2, ADAM5, AMZ2, LHX1, ASB8, NENF, STK25, FXYD3, GAP43, COL5A1, ANAPC5, BFSP2,
ZC2HC1C, BABAM2, CNIH1, TBC1D16, BATF, GRK3, LYRM1, ANKRD27, DLX4, WASF3, TRAPPC6A, ACTR5, ACTB, GABRG2, C2orf68, PSME2, NTRK2, CBFA2T2, H1-1, OXCT1, PGM5, EVA1B, DEGS1, TIMM17B, GAPDH,
CLDN9, ZDHHC6, DLGAP1, EED, FN1, COPS7B, CA12, AMH, PPIG, CTSE, LSM14A, KDR, AURKA, ARL1, KANSL1L, WEE1, ELMO1, ATP7A, GPR161, IKBKE, AKAP9, EPS15, CD86, CDH18, HACD3,
GPATCH3, GMNN, CES3, PTPRC, PSME1, COPB2, CDKL5, KIT, GTF2A1, LRRC41, ITGB5, CD47, CREBBP, AHCYL2, TUBB6, GFI1B, CD6, TMEM259, SACK1E, JMJD6, STAT5B, CALCRL, DDX27, GPLD1, NAXD,
TERF2IP, KIFBP, ARHGDIB, LSR, PRUNE1, EIF4G1, NOTCH1, DNAJC1, IDH1, ZNF862, FERMT2, APAF1, LHCGR, FHL1, DST, CENPA, CYP2C9, ATP8B4, PEX11A, DSG2, H2AZ2, CRYBB1, DBN1, ASB1, ST6GALNAC2,
EHD2, IFRD2, FMO5, ATP5MJ, TGFBR2, AKAP10, CDC16, C2CD2, AKAP1, LPCAT4, KLHDC8A, GPR88, PMS2P5, GUCY1A2, CLTA, CIZ1, CAPN9, C19orf53, GPX7
